CPC007 VCAP 6H-mls-0390843.0001-10.0
Homo sapiens, Enrichr library LINCS L1000 Chem Pert

Set type: genes differentially expressed after treatment with a drug or compound
Resource: https://clue.io/

Up-regulated or higher (31):
- ACAA1 (acetyl-CoA acyltransferase 1)
- ADH5 (alcohol dehydrogenase 5 (class III), chi polypeptide)
- ALDH18A1 (aldehyde dehydrogenase 18 family member A1)
- ASRGL1 (asparaginase and isoaspartyl peptidase 1)
- ATG4A (autophagy related 4A cysteine peptidase)
- ATP2A3 (ATPase sarcoplasmic/endoplasmic reticulum Ca2+ transporting 3)
- C5 (complement C5)
- CCDC30 (coiled-coil domain containing 30)
- CCKAR (cholecystokinin A receptor)
- COIL (coilin)
- CRBN (cereblon)
- CYP2W1 (cytochrome P450 family 2 subfamily W member 1)
- DLEC1 (DLEC1 cilia and flagella associated protein)
- DMAC2 (distal membrane arm assembly component 2)
- FRMPD4 (FERM and PDZ domain containing 4)
- GP9 (glycoprotein IX platelet)
- IFNGR1 (interferon gamma receptor 1)
- IGF2R (insulin like growth factor 2 receptor)
- IMPDH1 (inosine monophosphate dehydrogenase 1)
- ITGB3 (integrin subunit beta 3)
- ITM2B (integral membrane protein 2B)
- MVB12B (multivesicular body subunit 12B)
- NOTCH1 (notch receptor 1)
- NOX4 (NADPH oxidase 4)
- NPAS2 (neuronal PAS domain protein 2)
- NPR1 (natriuretic peptide receptor 1)
- NRG1 (neuregulin 1)
- RPA2 (replication protein A2)
- SYK (spleen associated tyrosine kinase)
- WFDC8 (WAP four-disulfide core domain 8)
- ZNF768 (zinc finger protein 768)

Down-regulated or lower (7):
APOE, ATP5PD, BABAM2, BLOC1S1, C1QBP, CASKIN2, DNAJB5
